Organism: Homo sapiens
Source: Enrichr library LINCS L1000 Chem Pert Consensus Sigs
Set type: genes differentially expressed after treatment with a drug or compound
Resource: https://maayanlab.cloud/sigcom-lincs/#/Download

Up-regulated or higher (248):
ABCA1, ABCC3, ABCG1, ABLIM1, ACOX2, ACSL5, ACTG2, ADD3, ADGRE5, ADGRF5, ADGRG2, AHNAK2, AHR, AKR1C2, AKR1C3, ALDH1A3, ALDH3A2, ALOX5AP, AMIGO2, ANXA4, APLP2, APOD, APOLD1, AQP3, ARHGAP12,
ARHGAP29, ARID5B, ARL6IP5, ASPH, ATP9A, AXL, B4GAT1, BASP1, BDH2, BNIP3L, C1RL, C2CD5, CAMK2N1, CAV2, CAVIN2, CBX7, CCN2, CCNG1, CCNG2, CD9, CDC42EP3, CDK19, CEACAM6, CEBPD, CEMIP,
CEP68, CHRDL1, COL4A5, CREBL2, CSGALNACT1, CST1, CXADR, CYFIP2, DCLK1, DDB2, DEPP1, DHRS3, DHX40, DPYD, DPYSL2, DPYSL3, DST, DUSP6, ECM1, EFEMP1, EFNA1, ELK3, EPS8, F2R, FABP4,
FAM13A, FAXDC2, FCGBP, FEZ1, FHL1, FILIP1L, FN1, FOXN3, FOXO4, FSTL1, FXYD6, FZD2, FZD7, GABARAPL1, GADD45B, GALC, GLRX, GNG11, GOLGA8H, GPX3, GRK5, GRN, GSTA4, GSTP1, HBP1,
HOPX, HSD17B11, ID2, IER3, IFI6, IFIT1, IFITM1, IFITM2, IFITM3, IGF1R, IL4R, IRS1, IRS2, ISG15, ITGA3, JMJD1C, KANK2, KLF9, KLHDC2, KRT18, KRT7, LAMA4, LANCL1, LBH, LGALS1,
LGALS3BP, LIMCH1, LMOD1, LRP10, LTA4H, MACF1, MAGED1, MANSC1, MAOA, MBNL2, MET, MGP, MGST3, MINDY1, MN1, MSRB2, MTMR11, MVP, MXI1, MYOF, NAV2, NBEA, NBR1, NEDD9, NPTN,
NT5E, OAS1, ORAI3, OXTR, PAM, PARP4, PBX1, PBXIP1, PDGFD, PDLIM3, PEG10, PFKM, PFN2, PIK3IP1, PIM1, PKIG, PLAT, PLCB1, PLEKHA5, PLPP2, PNMA2, PNRC1, POLD4, PRKACB, PRKCA,
PROCR, PROM1, PRUNE2, PSD3, PSIP1, PTCH1, PTGIS, RBFOX2, RCAN2, RECK, RERE, RFTN1, RGS5, RHOBTB3, RIN2, RTN1, RTN2, SALL2, SCNN1A, SCPEP1, SEMA5A, SERPINB9, SESN1, SFXN3, SGCE,
SH3BGRL, SLC1A1, SLC25A4, SLC35E2B, SMAD3, SORBS1, SORBS2, SORL1, SPATA20, SPOCK1, SPRED2, SQOR, SRPX, ST3GAL5, ST6GAL1, STN1, SVIL, SYNM, SYT17, TBC1D8, TFPI, TIPARP, TM4SF1, TMEM14A, TMSB15A,
TMX4, TNFSF10, TNIP1, TNKS, TNS3, TRAF5, TRIM2, TRIM22, TRIOBP, TSPAN12, TSPAN7, TUBA1A, TXNIP, UBE2L6, UCHL1, VGLL4, WDTC1, WEE1, WIF1, WWTR1, ZMAT3, ZMIZ1, ZNF395

Down-regulated or lower (244):
NOP56, DDX39A, RBM15, UTP11, XPOT, BHLHE40, UFM1, AIMP2, NOL6, UTP18, SRP72, CXCL13, AMD1, GRWD1, FARSA, COPS3, MSMO1, DNTTIP2, CALB1, ARPC5L, SRPRB, G3BP1, UBIAD1, BRIX1, CEBPG,
WDR3, ARPP19, PSAT1, ELOA, TWNK, ATP6V0B, FEN1, WDR12, XBP1, RBM14, PPRC1, POLE3, SYNCRIP, ABCE1, IRF4, RRS1, RTCA, CDC25A, TFRC, ARL4A, CHORDC1, IDH3A, CACYBP, TMEM33, HSPH1,
OGFOD1, POLR3E, CHERP, NOC3L, LYZ, RNF138, PPIF, RRP9, EAF2, PDCD11, PMAIP1, DDX56, KPNA2, SDF2L1, RBM28, UMPS, RAN, ODC1, INSIG1, GSPT1, EXOSC4, SRM, RRP15, ILF2, HSPE1,
AURKA, GREB1, RRP12, NOLC1, PSMC4, PLK1, SLC35D1, FASTKD4, DLK1, WDR74, ACP5, NUFIP1, TENT5C, NXT1, SLC25A32, MRPS30, HSPA9, TIMM17A, HMGCS1, NUP58, HNRNPAB, GPNMB, RPL10, EIF5B, PSMD12,
CMC2, NAXD, POLR2D, GLRX2, NAA15, DKC1, PTP4A1, DHCR7, IDI1, PUS1, MAGEA12, NSDHL, NCBP1, MAGEA3, DNAJB9, TDG, SPHK1, GAR1, DHCR24, PAK1IP1, RIOX2, SSR1, CCDC59, ATG101, FASN,
DNAJB1, DNAJC2, GABPB1, NOP14, MAGEA6, CCL18, NIP7, SRSF7, ADRM1, EIF3J, ATP6V0A2, KCTD5, MRTO4, SERPINH1, UBE2C, HUS1, ETF1, CCT2, GTPBP4, DBF4, UTP14A, SLC3A2, THY1, HERPUD1, PUM3,
RRP8, SLC7A1, RPP40, SRSF3, BRD2, PSMD6, SF1, PTRH2, ZNF593, HMOX1, TIPIN, GRPEL1, MAK16, NPL, HSP90AA1, HSPD1, ZNF165, HSPA6, TSR1, DDX21, LRRC59, LSG1, TEX30, PUF60, CKS2,
PREB, ATF3, BAG3, HSPA1A, CTPS1, PNO1, CYCS, HYOU1, NUP85, CCT6A, PPP1R15A, PRPF4, GNL2, POLR1C, KLHL18, NOL11, EXOSC8, CDC20, CCDC86, ACAT2, ZNF263, GNL3, PCDH9, BYSL, SFPQ,
SNRPA1, MMP12, CDC6, EMC8, MAPKAPK5, IDO1, TOE1, NOP2, EIF5, NOP16, SQLE, DPH2, PNP, TRIB3, FTH1, RABGGTB, MRPS12, YRDC, HSPA8, RBM34, TMX2, TIMM13, NGDN, DERL2, HSPA5,
JMJD6, ABCF2, DNAJA1, FKBP11, HBD, EIF2S1, SEC13, RSL1D1, PFDN2, MMP3, SCD, HSPA14, DDIT3, NDUFAF4, CCN4, AGO2, PTS, SEC61B, SLC5A6

Gene list: PP-30
